Organism: Homo sapiens
Source: Harmonizome dataset Tahoe Therapeutics Tahoe 100M Perturbation Atlas
Set type: drug perturbation
Association: gene-drug perturbation associations by differential expression of gene following drug perturbation
Measurement: gene expression by RNA-seq

Increased expression (100):
HSP90AB1 OGA NPM1 RRM2 TOP2A HMGB2 GOLGA4 PRRC2C DSCAM HNRNPA2B1 MT2A ARL6IP1 PNISR TPR SYNCRIP RSRC2 RPS3 RPS12 KMT2C HNRNPA3 EIF1 PCBP2 HNRNPH1 MBD5 WDPCP
ANKRD12 CENPF TM9SF3 RBM25 XRN1 SUCO TRA2A UACA TXNRD1 PDE4D YBX3 ZNF654 NUP58 JMJD1C HNRNPA1 TAF15 ZFAND3 CTDSPL2 FUBP1 YTHDC1 WSB1 EGLN1 TMTC2 CKAP2 RPL17-C18orf32
PNN UBR5 GPBP1 CD46 MYO6 ANKRD11 ESCO1 UTRN SMC4 HNRNPH3 ANLN WDR26 TMF1 FANCI ASPM UQCRB TMEM41B PPP2R2A HNRNPDL BTAF1 KHDC4 ZNF292 SET YEATS2 TMSB4X
TNKS THOC2 ZMYM2 RBM26 SFPQ EIF3A VPS13A MAP3K2 RPL18 PLEKHA4 BABAM2 GARS1 ITPR2 KDM6A SMG1 STRN3 RASA2 NFE2L1 DIAPH3 CDC42BPA CEP95 VPS13B ATF4 GSK3B FAM13B

Decreased expression (100):
PTMA AHNAK FAT1 NDRG1 HSP90AA1 HSPA5 POTEF ENO1 ACTG1 GAPDH HSP90B1 LOC112694756 PKM P4HB PABPC1 SCD YWHAZ UBC HSPD1 HMGA1 P4HA1 CCND1 CTBP2 KRT19 CANX
ESYT2 TPT1 S100A6 EGFR PDIA3 LRPPRC PARD3 SERPINB1 PATJ EGR1 LMAN1 ERC2 ERRFI1 KRT18 GNPDA1 HDLBP DIAPH2 HLA-A PHLDA1 SPTAN1 RPL7 RPS11 RPS6 TUBA1B FTH1
ARF1 SH3BP4 DENND1A LDHB ILF3 LRBA RAB1A SERINC5 RPL35 MKI67 KDM7A BACE2 POLR2A RPLP0 SRP72 MTDH IGFBP4 PAICS LRRC23 HMGA2 DSG2 RPS14 INTS6 DCBLD2 YWHAE
FDPS TPM4 IFITM3 WWC2 HMGB1 SBNO1 JUN MORF4L2 RPL38 RPLP1 GBE1 SLC25A37 TUBB INSIG1 RPS16 SPDYA SLC2A3 AP3B1 ITGA3 SUN1 CD55 MLLT6 EEF1A1 PDXDC1 EREG

Set: Pentamidine (isethionate)_HCT15
Pentamidine (isethionate) perturbation in HCT15 cell line (Tahoe Therapeutics)
